Gene set: CPC005 A375 24H-ca-074-me-10.0
Species: Homo sapiens
Database: Enrichr library LINCS L1000 Chem Pert
Set type: genes differentially expressed after treatment with a drug or compound
Resource: https://clue.io/

Up-regulated or higher (145):
- AASS (aminoadipate-semialdehyde synthase)
- ABCA1 (ATP binding cassette subfamily A member 1)
- ABHD2 (abhydrolase domain containing 2, acylglycerol lipase)
- ADCY2 (adenylate cyclase 2)
- ADRA1A (adrenoceptor alpha 1A)
- ADRA2C (adrenoceptor alpha 2C)
- AGO2 (argonaute RISC catalytic component 2)
- AGRN (agrin)
- AHNAK (AHNAK nucleoprotein)
- AKT3 (AKT serine/threonine kinase 3)
- ALDOB (aldolase, fructose-bisphosphate B)
- ALOX15 (arachidonate 15-lipoxygenase)
- AMT (aminomethyltransferase)
- AMZ2 (archaelysin family metallopeptidase 2)
- ANK1 (ankyrin 1)
- ANKRD12 (ankyrin repeat domain 12)
- APBB2 (amyloid beta precursor protein binding family B member 2)
- APC (APC regulator of Wnt signaling pathway)
- APOE (apolipoprotein E)
- AQP1 (aquaporin 1 (Colton blood group))
- ARF6 (ARF GTPase 6)
- ARID3B (AT-rich interaction domain 3B)
- ARID4A (AT-rich interaction domain 4A)
- ARID5B (AT-rich interaction domain 5B)
- ARL4A (ARF like GTPase 4A)
- ART1 (ADP-ribosyltransferase 1)
- ASB4 (ankyrin repeat and SOCS box containing 4)
- ATP1A1 (ATPase Na+/K+ transporting subunit alpha 1)
- ATP2A3 (ATPase sarcoplasmic/endoplasmic reticulum Ca2+ transporting 3)
- ATP4A (ATPase H+/K+ transporting subunit alpha)
- AURKA (aurora kinase A)
- BABAM2 (BRISC and BRCA1 A complex member 2)
- BAX (BCL2 associated X, apoptosis regulator)
- BCKDK (branched chain keto acid dehydrogenase kinase)
- BCL10 (BCL10 immune signaling adaptor)
- BCR (BCR activator of RhoGEF and GTPase)
- BICD2 (BICD cargo adaptor 2)
- BNC2 (basonuclin zinc finger protein 2)
- BTNL2 (butyrophilin like 2)
- C11ORF48
- C12orf43 (chromosome 12 open reading frame 43)
- C6orf62 (chromosome 6 open reading frame 62)
- CACYBP (calcyclin binding protein)
- CAPRIN1 (cell cycle associated protein 1)
- CASKIN2 (CASK interacting protein 2)
- CAT (catalase)
- CCDC144A (coiled-coil domain containing 144A)
- CCDC81 (coiled-coil domain containing 81)
- CCDC9 (coiled-coil domain containing 9)
- CCL25 (C-C motif chemokine ligand 25)
- CCL5 (C-C motif chemokine ligand 5)
- CCND1 (cyclin D1)
- CCNF (cyclin F)
- CD79A (CD79a molecule)
- CD81 (CD81 molecule)
- CDC42EP1 (CDC42 effector protein 1)
- CDHR1 (cadherin related family member 1)
- CDK16 (cyclin dependent kinase 16)
- CEP135 (centrosomal protein 135)
- CEP83 (centrosomal protein 83)
- CIB2 (calcium and integrin binding family member 2)
- CLDN7 (claudin 7)
- CLN3 (CLN3 lysosomal/endosomal transmembrane protein, battenin)
- CNR1 (cannabinoid receptor 1)
- COBL (cordon-bleu WH2 repeat protein)
- DAP (death associated protein)
- DCUN1D4 (defective in cullin neddylation 1 domain containing 4)
- DDX18 (DEAD-box helicase 18)
- DDX56 (DEAD-box helicase 56)
- DENND5B (DENN domain containing 5B)
- DEXI (Dexi homolog)
- DMAC2L (distal membrane arm assembly component 2 like)
- DR1 (down-regulator of transcription 1)
- DTL (denticleless E3 ubiquitin protein ligase adapter)
- DYRK1B (dual specificity tyrosine phosphorylation regulated kinase 1B)
- EDA (ectodysplasin A)
- EDEM3 (ER degradation enhancing alpha-mannosidase like protein 3)
- EFNA3 (ephrin A3)
- EHD1 (EH domain containing 1)
- EHMT1 (euchromatic histone lysine methyltransferase 1)
- EI24 (EI24 autophagy associated transmembrane protein)
- EIF4E2 (eukaryotic translation initiation factor 4E family member 2)
- ELAVL2 (ELAV like RNA binding protein 2)
- EMILIN1 (elastin microfibril interfacer 1)
- EP300 (EP300 lysine acetyltransferase)
- EPB41L3 (erythrocyte membrane protein band 4.1 like 3)
- ERGIC3 (ERGIC and golgi 3)
- ERLIN1 (ER lipid raft associated 1)
- ESR1 (estrogen receptor 1)
- EXOSC5 (exosome component 5)
- FAM234B (family with sequence similarity 234 member B)
- FBXO9 (F-box protein 9)
- FH (fumarate hydratase)
- FUT1 (fucosyltransferase 1 (H blood group))
- GAP43 (growth associated protein 43)
- GOLGA2 (golgin A2)
- GORASP2 (golgi reassembly stacking protein 2)
- GPC4 (glypican 4)
- GTF2H2B (general transcription factor IIH subunit 2B (pseudogene))
- GUF1 (GTP binding elongation factor GUF1)
- HADHA (hydroxyacyl-CoA dehydrogenase trifunctional multienzyme complex subunit alpha)
- HLF (HLF transcription factor, PAR bZIP family member)
- HLTF (helicase like transcription factor)
- HMBS (hydroxymethylbilane synthase)
- HOXD9 (homeobox D9)
- HSPH1 (heat shock protein family H (Hsp110) member 1)
- IGHM (immunoglobulin heavy constant mu)
- IL16 (interleukin 16)
- ITGB5 (integrin subunit beta 5)
- KANSL1L (KAT8 regulatory NSL complex subunit 1 like)
- KCNF1 (potassium voltage-gated channel modifier subfamily F member 1)
- KLHL21 (kelch like family member 21)
- LAP3 (leucine aminopeptidase 3)
- LMX1B (LIM homeobox transcription factor 1 beta)
- LOXL1 (lysyl oxidase like 1)
- MAIP1 (matrix AAA peptidase interacting protein 1)
- MELK (maternal embryonic leucine zipper kinase)
- MLLT11 (MLLT11 transcription factor 7 cofactor)
- NOSIP (nitric oxide synthase interacting protein)
- NR0B1 (nuclear receptor subfamily 0 group B member 1)
- NR0B2 (nuclear receptor subfamily 0 group B member 2)
- NR3C1 (nuclear receptor subfamily 3 group C member 1)
- NUDT21 (nudix hydrolase 21)
- ODR4 (odr-4 GPCR localization factor homolog)
- P4HA2 (prolyl 4-hydroxylase subunit alpha 2)
- PCCB (propionyl-CoA carboxylase subunit beta)
- PHGDH (phosphoglycerate dehydrogenase)
- PKP3 (plakophilin 3)
- PLS1 (plastin 1)
- PMAIP1 (phorbol-12-myristate-13-acetate-induced protein 1)
- PMM2 (phosphomannomutase 2)
- POLD4 (DNA polymerase delta 4, accessory subunit)
- PTK2B (protein tyrosine kinase 2 beta)
- RAC2 (Rac family small GTPase 2)
- RALGDS (ral guanine nucleotide dissociation stimulator)
- RUSF1 (RUS family member 1)
- SMC1A (structural maintenance of chromosomes 1A)
- SMNDC1 (survival motor neuron domain containing 1)
- STIMATE (STIM activating enhancer)
- STXBP1 (syntaxin binding protein 1)
- SYNGR3 (synaptogyrin 3)
- TATDN2 (TatD DNase domain containing 2)
- TGM2 (transglutaminase 2)
- TMEM258 (transmembrane protein 258)
- TMEM267 (transmembrane protein 267)

Down-regulated or lower (96):
ALDH9A1, ALDOA, ANKRD13C-DT, APPBP2, ARHGAP25, ARHGAP33, ARMH3, ASAP2, ASMTL, ASPH, ATP2B1, ATP6V0E1, AXIN1, BAG3, BCLAF1, CASP6, CASQ2, CDC14B, CDH2, CDK10, CEBPZ, CETN3, CHRNA4, CLEC1B, CLEC7A,
CLTA, CNGB1, CNOT4, CPSF7, CSGALNACT2, CTSE, DDR2, DHRS9, DLD, DNAH3, DPF2, EBP, ECEL1, ECPAS, EIF5A, EML3, ENPP1, FERMT2, FGFR1, FOXG1, FZD7, GOLGB1, GPLD1, HBB, HLA-DRA,
HNRNPL, HOXB8, IGF1R, IL20RA, KIAA0319L, LHCGR, MAGI1, MAP2K2, MEIS3P1, MIF, MRPL24, MTMR7, NALF2, NBR1, NCR3, NPAS1, NPAS2, NPRL3, NQO2, NR3C1, NRXN2, NT5DC2, P2RY2, PBX1, PEBP1,
PGM1, PIGB, PLXNB2, PMEPA1, POU4F3, PPP1R7, PRDM2, PSMG1, PTMA, RPL23AP7, STAMBP, TAF6, TBC1D9, TDRD3, TEDC2, TJP1, TMEM230, WASF3, WASHC3, WDR83OS, YWHAH-AS1
